Organism: Homo sapiens
Source: Harmonizome dataset LINCS L1000 CMAP CRISPR Knockout Consensus Signatures
Set type: gene perturbation
Association: gene-gene associations by differential expression of gene A following perturbation of gene B
Measurement: gene expression by L1000 assay

Increased expression (250):
LTF, CHP1, S100A8, FGFR3, RPS4Y1, S100P, FXYD3, CSTA, S100A9, FABP7, KDM5D, GABRP, CLDN10, CD48, RARRES1, ADD3, NFKBIE, LCN2, IDH2, CETN2, KRT19, PADI2, DCXR, MSMO1, POLE2,
S100A7, PITX3, FASN, PLCB1, CCP110, FOXC1, CXCL12, CCL5, NHERF1, MYB, DGKZ, MSMB, ABHD10, PODXL, MSLN, CEP70, PLPBP, CAMK2N1, KRT13, SERPINA3, CDH3, KRT15, SDC1, H1-2, BBOX1,
CALML5, SLC5A6, MRPS10, DCUN1D4, IFT52, PAPSS2, PRKCQ, NQO2, BPI, ZNF185, ELF3, EFHD1, ACAT2, AQP3, BAMBI, SLPI, BIRC5, MOXD1, PTGER4, PRKACB, HAT1, EMX2, COPS4, TACSTD2, BPHL,
MYBL2, CAMP, PROM1, DEFA4, PDGFRA, IL2RG, MUC4, GTPBP8, PLEKHF2, MEIS2, IMPA2, ENOPH1, DLEU1, LGALS13, NEBL, COG7, EAF2, TARBP1, BSPRY, TDP1, SSX2IP, PIP5K1B, HMGA1, NIBAN1, SLC15A2,
TFDP2, TEX30, HAUS4, FZD6, TICAM1, SKIC8, SIVA1, RAB25, GINS1, GCH1, CCNF, SUB1, BIN2, SOSTDC1, WFDC1, KLHDC3, PRIM1, ASH2L, UMOD, PTPN7, NEK4, RANBP9, PCCB, CRISP3, SLC27A2,
SUSD4, FAM171A1, MUC16, MUC5B, FCN1, PSME1, TENT5C, CHI3L1, ANKRD46, PAK1IP1, SERPINE2, BBOF1, RAB4A, MLF1, NXT1, CCNA2, SLC22A4, RPS5, FGF1, KLK6, PCSK1N, BAALC, NDUFB5, ESRP1, EFEMP1,
COX7A2L, SERPINA1, ADAM28, PLBD1, NRGN, PSRC1, SORT1, GALNT3, SPAG4, NQO1, RGS10, TXNDC9, HNRNPL, GBA3, EAPP, SH3YL1, MPO, MNAT1, IKBKE, TERT, CA9, S100A12, CD2, NTAQ1, SEPHS1,
ARHGDIA, GATM, PRKAR2B, C9orf40, EIF1AY, RPP40, SLC14A1, RFNG, CLEC7A, SV2A, MAT2B, TJP2, ASCL1, TIA1, FAIM, DSCC1, RPA3, NUP210, H1-10, CLDN7, MUC1, FLOT2, ARHGAP15, RAD51, SLC7A7,
AKR7A3, GAMT, CD177, KAZN, ZFAND1, CSRP3, KLRB1, RMI1, NPAS2, NDUFA9, LZTFL1, MICB, EFHC2, CRIPT, ALDH3A1, ELOVL6, DET1, TEAD4, GLTP, EVI2A, KRT5, GRWD1, SEH1L, TMEM38B, COMMD8,
NPHS2, NVL, THBS1, SH3GL3, FAM234B, RMND1, AAGAB, MS4A3, HPF1, TMEM45A, CRELD2, DCUN1D1, DCK, DPYD, PITX1, ACYP1, SLC4A1, ANO10, TBXA2R, NPR3, CEL, LIPT1, TMEM14A, IRF6, LGALS2

Decreased expression (249):
XIC, LSM5, TGFBI, HSPA1A, EGR1, TFPI2, MX1, MET, GNG11, CDKN1A, FOXO1, PDGFD, GOLGA8A, APOLD1, IFI27, SMC1A, ISG15, IFI44L, CSGALNACT1, CTSZ, RGS5, BTG1, AREG, TNS3, PCP4,
IFI6, SPINK1, TM4SF1, SELENOP, MT1X, GLA, EFNB2, NPY, CD55, CPM, PEG10, NKX2-1, PMEPA1, MSX1, BMP2, LGALS3BP, IL13RA2, CDIPT, COL4A2, MT1E, MMP3, EDNRB, PLVAP, CADM1, TAC1,
ASS1, LOXL2, FN1, AZGP1, MTUS1, VWF, PFKFB3, CTSL, MT1H, TBX3, PXDN, CCN3, TNFRSF10B, STC2, RGS16, DCLK1, COL15A1, GNA11, NEFH, IGFBP5, PPP1R13B, SLC7A11, BRD4, SPON2, SPAG9,
TENT5A, NR4A2, NID2, GAB2, CHGB, LGALS4, LEF1, STK17A, FOSB, RTN4, AIM2, STC1, CDH17, OAS3, RBM47, SETBP1, ZBTB35, SLC7A5, PCSK5, IGF1R, THBS4, GRN, MT1G, TSPAN7, HMOX1,
OAS1, ANKRD11, SLC38A1, ZNF160, ADI1, DDX3X, COL4A1, EGR3, CUX1, PAX5, GLS, SC5D, CCNB1, NEAT1, OAS2, KLF7, TCF4, AMIGO2, CXCL5, SEC62, PGGHG, IRS1, SOX4, FMOD, ZBTB16,
NECTIN3, RNASE1, USP9X, TIMP1, KDR, MAOA, LMO2, RPS6KA3, SLC20A1, CLDN5, SIRT3, AKR1B1, CD93, COL14A1, ABCC3, ABCB1, ANGPT2, FSTL1, SV2C, CAV1, ADGRF5, EGFL6, F13A1, COMP, TFF3,
ACKR1, TUBA4A, TXNRD1, AQP1, MAP4K4, ACADVL, ESYT1, BASP1, STAT6, DDX21, RABEP2, NAV2, EPB41L3, AOPEP, HLA-B, WDR45, MT1M, DNAJA3, ATP5ME, ADCY9, INHBB, BST2, TRIM44, RGS13, ITIH5,
SEMA3C, SFTPB, SNAP25, USP47, ACSL1, TNFAIP6, THSD7A, CDK5RAP3, INSR, MAN2A1, ZC3HAV1, PRKAR1A, ABAT, MNT, ALDH1A2, PCDH17, ATP8A1, MYC, KDM6A, BCHE, KMT5B, REG3A, CD99, MGLL, MAEA,
TRIO, ETS2, PUM1, CHD4, SCG5, VEGFA, PLCB4, MYO1B, PIN1, MCAM, FKBP9, DYNC1LI2, ENAH, ATP6AP2, EIF1AX, PLAAT3, VAMP1, SPTBN1, NEFM, ZMIZ1, RNF128, EREG, LRRFIP1, NAA15, ITGA3,
SMARCC2, USP6NL, PLXNC1, PIGG, CEBPB, MT1HL1, ASPH, COL11A1, ARMCX3, PDLIM4, ATF7IP, DPY19L1, NT5E, S100A4, HEPH, IFI16, P2RY14, LGR5, RBM26, ARMCX2, SLC3A2, OLFML2B, RASGRP3, PDK4

Gene list: IL12A
interleukin 12A. This gene encodes a subunit of a cytokine that acts on T and natural killer cells, and has a broad array of biological activities. The cytokine is a disulfide-linked heterodimer composed of the 35-kD subunit encoded by this gene, and a 40-kD subunit that is a member of the cytokine receptor family. This cytokine is required for the T-cell-independent induction of interferon (IFN)-gamma, and is important for the differentiation of both Th1 and Th2 cells. The responses of lymphocytes to this cytokine are mediated by the activator of transcription protein STAT4. Nitric oxide synthase 2A (NOS2A/NOS2) is found to be required for the signaling process of this cytokine in innate immunity. [provided by RefSeq, Jul 2008] (NCBI Entrez Gene Database, 3592)
Link: https://ncbi.nlm.nih.gov/gene/3592
